Gene set: CPC006 A673 6H-pkcbeta inhibitor-10.0
Species: Homo sapiens
Database: Enrichr library LINCS L1000 Chem Pert
Set type: genes differentially expressed after treatment with a drug or compound
Resource: https://clue.io/

Up-regulated or higher (88):
AAK1, ABCC3, ABCE1, ABI2, AKR7A3, ALDOB, ANXA11, AOX1, AQP1, ASB4, ASRGL1, ATP2B2, BBIP1, BCAT1, BDH2, BEX4, CACYBP, CDH19, CDK10, CDK7, CEP57, CHML, CLCN7, CMAS, CPNE1,
CR2, CRB1, CREBBP, CRISP1, DKFZP434A062, DNTTIP2, DYRK1A, ECEL1, EDRF1, EFNB2, EIF1AX, EIF4B, EP400, EPB41L1, FAS, FGA, FGF14, FOSL1, GAR1, HEY1, HNRNPL, ITCH, ITGA2, KCND3, KCNJ12,
KPNA6, L1CAM, LAMB4, LAMC3, LAX1, MAP4K5, MAPRE3, MARS1, METTL4, NIPSNAP1, NMT1, NOC2L, NOLC1, NOTCH1, NR3C1, OPRM1, OR7C1, PACRG, PNOC, POU4F3, PPP1R7, PPP1R9A, PTBP2, RAB11FIP2, RPAP1,
RPL23AP7, SLC26A1, SLC27A3, SLC38A6, SLC3A2, SPINK2, SRC, STX1A, TADA3, TGM2, TRPM3, XPO6, YWHAH-AS1

Down-regulated or lower (49):
ALG12 NOX4 DBI JPT2 PGM1 ATP2B3 CCL18 ACOX1 CALU UBE3C ALOX5AP ZNF821 CTSS ARRB2 APOOL FGFR1 ABCG1 LOC1720 CGREF1 DDR2 FKBP14 NPHP4 BCAR3 H2BC8 GCAT
CDV3 ISL1 ATP5MJ TRAPPC3 DPP3 HTR5A CA5BP1 PPP1CA SMYD3 ALG8 ACKR1 CDKN2A PEX1 LOC145678 ADAP1 CH25H KAT8 ZNF83 UGCG HFE NTRK2 VPS72 DENR APOE
